Set: CPC004 HCC515 6H-ag 957-10.0
Species: Homo sapiens
Database: Enrichr library LINCS L1000 Chem Pert
Set type: genes differentially expressed after treatment with a drug or compound
Resource: https://clue.io/

Up-regulated or higher (52):
- ABCA4 (ATP binding cassette subfamily A member 4)
- ABCD3 (ATP binding cassette subfamily D member 3)
- ACAA2 (acetyl-CoA acyltransferase 2)
- ADCY2 (adenylate cyclase 2)
- ALDOB (aldolase, fructose-bisphosphate B)
- AMT (aminomethyltransferase)
- AMZ2 (archaelysin family metallopeptidase 2)
- ANK1 (ankyrin 1)
- ARRB2 (arrestin beta 2)
- ATP13A3 (ATPase 13A3)
- BOP1 (BOP1 ribosomal biogenesis factor)
- C2orf72 (chromosome 2 open reading frame 72)
- CALU (calumenin)
- CCR9 (C-C motif chemokine receptor 9)
- CD93 (CD93 molecule)
- CDHR1 (cadherin related family member 1)
- CEP68 (centrosomal protein 68)
- CLU (clusterin)
- CR2 (complement C3d receptor 2)
- CRBN (cereblon)
- CSHL1 (chorionic somatomammotropin hormone like 1)
- CYP1A2 (cytochrome P450 family 1 subfamily A member 2)
- CYP2E1 (cytochrome P450 family 2 subfamily E member 1)
- DPM2 (dolichyl-phosphate mannosyltransferase subunit 2, regulatory)
- ENSA (endosulfine alpha)
- GNL3LP1 (G protein nucleolar 3 like pseudogene 1)
- HADHA (hydroxyacyl-CoA dehydrogenase trifunctional multienzyme complex subunit alpha)
- HCG4 (HLA complex group 4)
- HSPH1 (heat shock protein family H (Hsp110) member 1)
- IGHM (immunoglobulin heavy constant mu)
- INVS (inversin)
- LOXL1 (lysyl oxidase like 1)
- LYRM1 (LYR motif containing 1)
- MELK (maternal embryonic leucine zipper kinase)
- MIA2 (MIA SH3 domain ER export factor 2)
- NOX4 (NADPH oxidase 4)
- NPHS1 (NPHS1 adhesion molecule, nephrin)
- NPHS2 (NPHS2 stomatin family member, podocin)
- NPM1 (nucleophosmin 1)
- NR0B1 (nuclear receptor subfamily 0 group B member 1)
- NR0B2 (nuclear receptor subfamily 0 group B member 2)
- NRG1 (neuregulin 1)
- POLD4 (DNA polymerase delta 4, accessory subunit)
- PTK2B (protein tyrosine kinase 2 beta)
- SMYD3 (SET and MYND domain containing 3)
- SYNGR3 (synaptogyrin 3)
- TGFB2 (transforming growth factor beta 2)
- TMEM258 (transmembrane protein 258)
- UTP14A (UTP14A small subunit processome component)
- ZC3H7B (zinc finger CCCH-type containing 7B)
- ZNF512B (zinc finger protein 512B)
- ZNF586 (zinc finger protein 586)

Down-regulated or lower (70):
ZNF862, ODR4, ADK, ATP5MG, GPER1, BTF3P11, OR10J1, CLDN18, BEX4, CHST3, CACNB1, COPS8, BLM, ATXN7L1, EI24, ARPC2, PRRC2C, ENPP1, ALDH9A1, CDC14B, CTAGE11P, ARHGEF2, BGN, CHRNA4, NPRL3,
DHX29, GJD2, TP53BP1, NRP1, ATP6V1D, PTPRO, ZNF83, CD24, PIGB, CHEK1, MGRN1, DDX28, GFPT1, GNL3L, ARID3B, DGCR6L, CLEC1B, DRAP1, ASPN, CAST, CTRB2, DIO3, C2CD2, CLIC4, TMEM230,
FOXM1, COLGALT2, H4C4, CLPP, CUL4B, CYP3A43, ADCY9, SRCAP, REX1BD, COQ8A, ALDOA, OXA1L, ZNF821, CFAP68, AP1S1, DNAJB4, TIPARP, LMX1B, EHMT1, CTTN
